# HAGHL

Organism: Homo sapiens
Source: CM4AI KOLF21J CRISPRi Gene Perturbation Atlas, Harmonizome

Up-regulated genes (182):
HTR3E, PPP1R3G, POSTN, BCL9L, PSMA8, C8orf90, PRB4, TCAP, SHOX2, RHCE, GIPC3, MRPL17, ALOX15B, CRHBP, IL21R, ADH1B, GSTK1, CD79A, BCO1, ZNF575, PCDHGB5, RSPO3, OR4F17, CFHR3, BAG6,
AGAP2, TBC1D5, STARD6, SLC25A41, SPMAP1, TRIM7, BSX, ATG10, ATP5ME, TSPAN32, PYM1, IL16, S100G, CST4, PIP, ABCA13, THPO, ANTXRL, HRH1, LTB4R2, LRRC71, CCDC70, ZNF98, LOC101929614, BRDT,
LST1, S100A1, ITK, OPHN1, TGM1, SYSRN, CT55, FRG2C, CYP2A13, GPAT3, DMTN, ARRB1, SPSB4, POLR2C, ZNF799, DENND5B, ZFP90, C1QTNF8, C17orf113, LAMP3, ALDH8A1, CHRNA6, CHRNA1, CCDC42, OR52A5,
ATP13A2, C1GALT1C1L, MFHAS1, CMTM5, ROPN1L, GAD2, TAS2R10, WWTR1, KRTAP5-5, CFAP107, MIA, SMYD1, NHERF4, OSGEPL1, FLVCR2, SNPH, NES, AQP7, SLITRK1, PDYN, ARHGDIA, NPBWR1, NPAP1, MBLAC1, SPANXB1,
PRR20G, TBC1D3L, BNIP2, SCIN, MAJIN, ADAMDEC1, CBX8, XAF1, SMPD1, KRABD2, GLT6D1, ERMN, SLC4A9, WDTC1, THTPA, C10orf67, PPP1R3A, TSNARE1, A1CF, TMEM52B, KRT17, PLA2G4E, SAG, IZUMO1R, LYRM7,
STX11, STRA8, CLEC17A, SPACA3, PCDH12, ZNF527, SASH1, TMPRSS4, GOLGA6B, GYPB, PTCRA, FKBP10, KCTD13, POTEF, SLC26A1, PSG8, CYP26B1, SPO11, ACER1, PRSS41, PNMA5, CCDC83, PSD2, SPI1, KRTAP4-1,
CARNS1, TUBA3D, ERICH4, NANOS2, STAP1, GRIA2, LRRC46, IL22RA1, ZNF32, METAP1D, ATAD2, FGF17, SLX1B, PCDHGC4, CPNE3, CLEC4C, C11orf21, HEATR9, IL2RA, H2BW2, MYO1A, RAX, ADORA3, LOC124903372, NOTCH4,
MEIOSIN, DSG1, TRIM33, ZNF26, HRCT1, ARL3, TTLL2
